RPS6KA5 knockdown 96h HT29
Homo sapiens, Enrichr library L1000 Kinase and GPCR Perturbations

Set type: genes differentially expressed after knockdown, knockout, mutation or overexpression of the named gene
Resource: https://clue.io/

Up-regulated or higher (300):
RALGDS, RIC8B, CPQ, CNDP2, KCTD17, OSGIN1, H1-2, CYP4A11, C2orf72, HLA-DRB6, MYC, GRIN1, SLC38A3, COL11A2, RPAP3, UQCR11, TTF2, SP110, CEP162, LAMA1, GPR32, NRIP2, EFCAB6, ADAMTS2, GRAMD1C,
AOAH, ZNF280D, STX2, HDHD3, TRIO, NR3C1, EPO, PSPN, RYR2, DHDDS, PCDH1, FAABTP, ARHGAP44, EBNA1BP2, LAMTOR3, SFI1, RPP38, ATP2B3, KATNB1, GNG10, FOXN1, ATP6V1G1, DMD, CCNH, RBCK1,
NMT2, IL22, STAMBP, ACTR1B, COL16A1, ALG12, SUPT3H, CYP2D6, EIF1, CA5BP1, CLCN2, CYB5R1, TUBGCP2, SEC14L1, TOGARAM1, ATP6V0E1, RGR, JUN, KRR1, RASSF7, ACADS, DUSP9, IPPK, CCPG1, CRYBA4,
ACOX2, PECAM1, MIA2, ABCG5, PRDM2, SERPINB13, IGH, NUP160, PES1, GUK1, TBX10, RALGPS1, CD209, ZCCHC14, CSGALNACT1, GOLGB1, GREB1L, ANKRD26, HEXA-AS1, MGMT, PILRB, UTF1, AMPD2, NDE1, PXMP2,
PDHB, KIF20B, ATG10, AGL, SSX2IP, SDHD, WBP4, SEC23B, FXN, ARID4A, SLC6A15, YIPF3, PAPOLA, CALML5, MECP2, ODR4, GPT, NELFCD, WHR1, ZGPAT, C22orf46P, ELK1, LAMTOR5, TTLL5, GNAT3,
MLL4, CHMP6, NECAP1, OPA3, FBXO38, KLF12, BLTP3B, KIF17, CLEC1A, MRGBP, TRPV6, ANGEL1, PAX7, BIN3-IT1, TAT, PSMB10, EFHC2, KCNA10, SRGAP3, BRF1, FUT5, TNFSF14, CIITA, PAX8, WWP2,
IFI44, PRKAG2, IARS2, ENTPD6, BRCA2, NT5M, UBASH3A, PKLR, ZNF571, MAGT1, SLC2A9, PTGDS, EBAG9, EIF1AX, HS6ST1, PRDM1, EIF2B5, CMC4, TMEM214, CEACAM5, ULBP1, DENR, GPR27, OSBPL2, CD2,
FBRS, PRKCE, ALG3, SHC3, IFT122, MKKS, MCAT, VAPB, ZNF7, SFPQ, ANP32CP, PTPRU, PNMT, TMEM243, RNGTT, PRKAB2, RPL14, SERPINA5, DRICH1, LOC100507619, RGS10, CLOCK, LRRN2, CHCHD7, MBD4,
PNPLA3, MTFR1, KCTD3, NXPE4, KLHL22, MRPL34, BBS9, TNRC6B, STAU1, PDCD6, TJP3, PLD2, PDCD1, HEMK2, ELP6, TGFBR1, PARL, VPS45, CDK20, CXCR3, ZFTRAF1, KCNIP1, TAOK1, MECOM, TBC1D29P,
CPNE7, RASGRP2, PDE6D, TSPAN9, SECTM1, ABAT, IBSP, PFKFB4, KIN, SNRNP200, MED27, IGHM, RAB5IF, SMYD2, ZNF75D, ABCC5, RPL26L1, PIGK, GMPR2, AGGF1, TLR6, EIF3H, LSM6, CEP41, RIPOR2,
SERINC3, LZTR1, RHOBTB1, DTNB, SUCLG1, WASHC4, EDN2, CXCR6, ITFG2, DNAJB2, EMC3, CIRSR, TM9SF2, MED4, MRS2, ZNF606, SUPT16H, FIP1L1, KIF23, PHYHIP, C19orf73, IRF1, HCG26, BZW2, CLXN,
SIKE1, ERG, CLN3, GFOD3P, TULP3, TESMIN, QPCT, PPARD, KRT6A, CD7, ADGRE5, IGSF9B, PPARA, DNAAF1, ATG3, MEOX1, PLCH1, P2RY14, ALDH1L1, CABP1, PHF20L1, COLQ, SMAP1, CBR3, DNAJC16

Down-regulated or lower (300):
A4GNT, AAK1, AANAT, AASS, ABCB4, ABCC8, ABHD14A, ACE2, ACIN1, ACOT11, ACOXL, ACTL6B, ACTR5, ADD2, ADRB3, AHCYL1, AKR7A3, ANKRD2, ANP32A, ANXA9, AP1S1, APBA1, APH1A, APOBEC3C, ARF6,
ARHGEF5, ARK2N, ARRB1, ART4, ASF1B, ASH1L, ATF7, ATMIN, ATP6V1G2, AZU1, BAGE, BANF1, BCKDHA, BEST2, BFSP1, BICRAL, BMP8B, BNC2, BUD31, C12orf43, C1orf159, CACNA1F, CADM3, CADPS, CAPN5,
CAPZB, CAV3, CAVIN1, CCDC86, CCDC87, CCDC9, CCNB1, CCT8, CDC16, CDC20, CDC27, CDC50A, CDK4, CDKL2, CDX4, CENPM, CFL1, CHD7, CLEC11A, CLP1, CMC2, CNGA3, CNOT9, CNTLN, COA7,
COX10, CSDC2, CSF1, CSTF2, CTTN, DAD1, DAZAP1, DDX1, DNMT3L, DOCK5, DPYSL2, DRD4, DTX2P1-UPK3BP1-PMS2P11, DUSP3, EFCC1, EFNA5, EGR1, EIF5A2, EXOC6B, EYA3, FARSA, FEN1, FOXB1, FOXN3-AS2, FRMD1,
FSTL4, GABARAPL3, GBX1, GJB3, GLRA1, GMPS, GNAI1, GNL3L, GPR25, GPR31, GPR52, GPRASP3, GRIP1, GRM8, GTF2A2, H2AC15, H2BC13, H4C5, HACD1, HBD, HCN2, HEPH, HEXIM1, HLF, HNRNPA0,
HOXA10, HOXB8, HSD17B14, HSPA8, HTR1D, HUWE1, IBA57, IDE, IFNA2, IL10, IL21R, IL36A, IL36G, INPP1, IPO4, ITGB5, ITPR3, KCNS1, KDM6B, KIAA0087, KRT37, LARP4B, LGALS14, LILRP2, LIMK1,
LINC01711, LLGL1, LMCD1, LMNB1, LOC100130354, LOC729164, LOC92249, LRRC37A4P, LSM12, MAD2L1BP, MAMLD1, MANBA, MAP1LC3C, MAP2K2, MAPRE1, MCUB, MCUR1, METAP2, MIP, MRM1, MRPS34, MSI1, MUSK, MYL4, MZB1,
NCAM2, NDUFS8, NEUROD4, NFIB, NIPAL2, NKAIN1, NOL10, NOL6, NPDC1, NPTXR, NRL, NRXN1, NSG2, NTN1, NUP88, ONECUT2, OSBP, OTUD7B, P4HB, PACC1, PADI4, PAK2, PCDHA2, PCDHA5, PCDHB3,
PDE6G, PHF20, PODXL, POLD3, POMP, PPIH, PPP2R5D, PPP6C, PRKG2, PRPH2, PRSS53, PSG11, PTPRS, QSER1, RBM17, RBM4, RBM4B, RBPJL, RDH8, RECK, RHBDD3, RIMS3, RNF216, RPL19, RPL27,
RPS20, RRP1, RSRP1, RXFP3, SCAF11, SCIN, SCNN1B, SCRT1, SETD1A, SHISAL1, SIRT3, SLC14A2, SLC17A5, SMIM7, SMPDL3B, SNAP25, SNRPD2, SNTG2, SORL1, SREK1IP1, SRRT, SSTR4, SSX1, SULT1B1, SULT2A1,
TAF10, TAGLN2, TAOK2, TAOK3, TBCCD1, TBCE, TCEA1, TDRD1, TFIP11, TIMM22, TMCO1, TMEM222, TMEM97, TNFAIP2, TNFRSF10D, TNNC1, TNR, TOP1, TPT1, TRAF3, TRAPPC3, TRIM27, TRIM28, TRIP12, TRMT61A,
TRPC2, TRPM2, TRPM6, TSGA10, TTC21B, TUB, TUBGCP3, UBE3C, UBOX5, UNC93A, USP6, UTP20, VAX2, WDR70, WDR74, WSB1, WWOX, XPNPEP1, YLPM1, ZMYM4, ZNF133, ZNF202, ZNF207, ZNF302, ZNF770
